Set: SARS-CoV MA15_Day1-PFU-10^4_None_GSE33266
Species: Homo sapiens
Database: Harmonizome dataset GEO Signatures of Differentially Expressed Genes for Viral Infections
Study: GSE33266
Link: http://www.ncbi.nlm.nih.gov/geo/query/acc.cgi?acc=GSE33266
Set type: virus perturbation
Association: gene-virus associations by differential expression of gene following viral infection
Measurement: gene expression by microarray

Increased expression (300):
ATF3, TNRC6C, TMC7, FCGBP, SGTB, FZD4, TNFRSF11B, PLCB2, ZNF780B, CRADD, NUDT14, NANS, ORAI1, DEK, SLC35A3, PRPF40B, RNF183, DHH, UXT, GABARAPL2, ASF1B, CELA2B, IGFN1, RAB3IL1, LRRC23,
GDF11, SPACA4, FAS, FOXB1, PCYT2, ERBIN, ELL, NOTO, COPS9, TRIB3, USO1, MLH3, NPY6RP, H1-1, TMEM100, HRC, TBL2, SF3B5, NRXN2, KCNJ16, CCDC158, CLEC12A, MTG1, MPHOSPH8, CDK5R1,
HMG20A, METTL2A, PAFAH1B1, CFTR, RGMA, CABP1, TDRD6, COL4A4, FZD5, ID4, RABIF, ALKBH3, GNPDA1, TMEM156, DOK6, LUM, GET3, LIMS2, ERCC2, BOLL, CARNS1, GCLM, GORASP1, MOSPD2, ANKRD24,
MRPL39, GPR68, CCDC12, PSME3IP1, GFRA2, AFAP1, CALCB, PLEKHG1, TTC34, ZNF507, RRN3, LGI3, CLCC1, PAWR, GRIK2, SPDYA, RPS23, A1BG-AS1, PRRX2, NECAP1, ACOXL, AZI2, HMGB3P1, GGT6, GSG1L,
GPN3, FYN, ACTA1, MRPL54, CC2D1A, EDEM3, ZNF711, EPN1, ADD1, KRT32, PRR4, OGT, CIT, SERPINF1, DHX58, FAM162A, LDLRAD3, BOC, ZNF532, TCN2, ADGRE1, KIR3DL1, ZZEF1, TGFA, LOC202181,
SMAD2, CBX3P2, LOC441052, VN2R1P, CIBAR1, GTF2H4, PHF23, NRXN3, CXCR3, CCNP, QRFP, JMY, LIPF, HOXA3, RARS1, TERB2, NDST2, CEBPG, LDLRAD1, SEMA4A, LDB2, OTUD3, LARS2, TRH, TDP1,
ZNF626, MRPS35, DRC4, TXNRD2, RUNDC1, RPS6KA5, DTWD2, NEDD4, SLC6A17, MYCBP2, GUCA1C, EVI2A, LRRC56, PRKAR2B, SCN11A, ARHGAP28, DUX1, CLSTN2, PGM3, MACIR, FBRSL1, CDR2, ZNF503, PCDHB6, CHST5,
PDE5A, ATP6V0A4, SLMAP, PTPRH, GGT7, NOTCH1, RPL10, CLDN1, KCNG1, PTCH2, TCF15, AGFG2, APOLD1, MS4A5, STRADB, GALNT12, ARHGAP12, IL1A, FUT9, DENND6A, RBM38, BLZF1, ZNF75D, IRAK2, SCN8A,
CACNA1C, RPP14, ZNF383, TBX15, C12orf42, MLST8, RHEBL1, ZNF683, LOC100190986, ARL14EP, HOMEZ, HAO1, ALG10, PDLIM1, PABPC4, CPSF2, P2RX1, CAPRIN1, TATDN3, DAZL, POU5F1P3, CHPT1, LOC345576, SCOC, SLC38A10,
SLC6A4, ZCCHC14, HDGFL3, ADARB1, FBXW8, SLC66A2, LINC03124, ARMC10, SLC4A11, TMTC4, SDHAF2, TAF3, ENOX1, NHERF2, NDUFAF6, C17orf67, ARMC8, RELCH, DDX50, STX2, CHFR, CAMK1D, NACA, DHX40, NKX6-3,
CLEC4G, PRELP, CLCN7, UBE2A, SLIT2-IT1, NGB, USP54, PARD3B, ACE2, MAD2L2, SFR1, OR6C68, ATOH8, HSD17B10, CDH2, NR2F2, NUAK2, UBXN6, PDX1, KRT17, KLHL34, RAPGEF6, ZNF791, TTLL11, NUP205,
EPHB6, NPCDR1, FAT2, GTPBP2, SIK2, SMG7, ATP5MGL, CD44, PYGO1, KLF10, CKMT1B, CCDC138, TRPC4AP, ZNF665, TBPL1, CRLF3, DIP2C, COG7, SYT4, CFAP68, CPXM2, ZNF414, PRSS22, JAML, LOC646778

Decreased expression (300):
LRIG1, CBR3-AS1, TRMT6, RNF10, LOC100128288, MIR646HG, IRAK3, MAGEA1, FDXACB1, IFI44L, RBSN, BHLHE40, CLEC14A, NUFIP2, FBXL9P, TNFSF9, DPY30, KIR2DL3, SGCE, SPIC, CEP192, PACS2, FHL2, PHLDB1, RBMX,
CYREN, BTC, NUP85, E2F6, TGFBR2, PKD1, SAMD4A, AMBN, FGF3, RCOR1, RBM14, SANBR, PTPRQ, PITPNB, CACNB1, UBE2R2, AMD1, DGKE, AGL, RNF4, SNX11, ZNF343, RNF41, PLAU, VDAC1,
ANTKMT, RBM15B, TAS2R16, HHAT, LCE1A, TRIM52, SOX14, CCZ1, CIMIP2A, OR1D4, MADD, MYEF2, XRCC1, SLC3A2, PATL2, LDHAL6B, SHCBP1L, MED27, NEU4, TMEM270, RHOC, LRP6, CD1D, GPR33, EXOSC2,
C1GALT1, EEF1AKMT1, HSFY1, SRSF7, LRATD1, COMMD2, GPRIN1, ERN1, GATAD2A, MRPS10, CIROZ, ITPRIP, ANXA1, NLN, RFX7, CAMSAP1, NSMAF, CPLANE1, ADSL, THUMPD1, FAM111A, SIX5, PRPF38A, CDC42, METAP1D,
NYNRIN, ST3GAL2, CCDC126, ANAPC10, RBFOX1, RHPN1, NDUFAF5, PUS10, STAG2, TNP1, CA5BP1, GEMIN8, GPD1L, FAM91A1, HTR6, CRLS1, ATAD1, TCERG1L, TFEC, HS3ST1, SERPINA5, GOPC, SLC22A25, DRD5, SLC6A9,
DMRT3, ELMO3, ALOX15, BYSL, EXOG, ATP6V0D1, CNEP1R1, BCAR1, FAM193B, FYTTD1, STYXL1, TRDN, OR5L1, SMYD5, ZNF217, PLIN2, OXSR1, EIF4A1, TAF2, VAX1, GNE, ASIC3, C3, TALDO1, GPX2,
TMEM59L, ASPSCR1, ADCK2, PDIA3, PLEKHG3, TRIM46, PAK4, PGK2, HDDC2, PYGO2, AARS2, SWI5, CHCHD10, SLC12A4, ADAMTSL2, MACF1, ARGLU1, SFMBT2, CD244, EPHX1, PRDX1, ICA1, TIMP2, NALCN, TMEM132A,
AKAP3, PLAA, PGLYRP3, CA8, RWDD4, SMUG1, PIK3R2, ADAMTSL4, RPUSD4, ANGPTL1, DPM2, SNAP25, SRM, PTGFRN, MGC34796, GRSF1, TUBA3E, POP5, EMBP1, SLC6A16, LPCAT2, DISP2, DCAF4L2, TAF7L, COA4,
HECTD4, RAB38, SIAE, ADRB2, SAAL1, DCDC2, LOC283710, ISG15, HNRNPUL1, ARF5, FAM95B1, SOWAHA, BCL2L14, BPIFC, FAM174C, HYCC2, RPN1, CFAP126, SLC16A6, CHMP5, CAPZA1, FAM81B, MAFB, MRPL32, LRRC17,
RHOXF2B, PSD3, MTX1, KIF2B, VWA5A, CACNA1F, MMP15, LOC646708, VCAM1, CALR, EIF1, CDC27, AFAP1L1, SORCS1, ADAM3A, WDR20, SLC25A26, KCNH2, PRR3, WAC, WNT7A, LAMA3, SBNO2, FHOD3, TNFAIP2,
SLC35B2, NF1, TSC22D3, CSPP1, SSX2IP, TUBAL3, UQCRHL, FGF9, MPV17, PARP6, SUGT1P3, TXLNB, H2BC18, IPMK, TAAR8, EIF3D, OR1G1, DPEP3, HCFC1R1, ERP27, HIF1AN, SPO11, NGEF, TSPYL2, ENG,
MLLT3, MARK3, TSPAN9, FXYD2, RFT1, TPP1, LOC100507537, FBXL3, FUT6, ZNF473, H2AZ1, ERMAP, PRPF40A, XRCC2, ANKRD13D, PRRC2B, CYP2U1, GCK, ARID3A, GAL, CCDC106, NECTIN1, TMEM204, ELOVL5, ARHGAP24
